Organism: Homo sapiens
Source: Harmonizome dataset Tahoe Therapeutics Tahoe 100M Perturbation Atlas
Set type: drug perturbation
Association: gene-drug perturbation associations by differential expression of gene following drug perturbation
Measurement: gene expression by RNA-seq

Increased expression (100):
- AREG (amphiregulin)
- TPT1 (tumor protein, translationally-controlled 1)
- HSP90AA1 (heat shock protein 90 alpha family class A member 1)
- GAPDH (glyceraldehyde-3-phosphate dehydrogenase)
- SLC12A2 (solute carrier family 12 member 2)
- ATP1B1 (ATPase Na+/K+ transporting subunit beta 1)
- LMO7 (LIM domain 7)
- MYO1E (myosin IE)
- ITGA2 (integrin subunit alpha 2)
- KLF5 (KLF transcription factor 5)
- RPS12 (ribosomal protein S12)
- CD55 (CD55 molecule (Cromer blood group))
- DSPP (dentin sialophosphoprotein)
- VMP1 (vacuole membrane protein 1)
- MUC13 (mucin 13, cell surface associated)
- RPS2 (ribosomal protein S2)
- SERPINB1 (serpin family B member 1)
- NFAT5 (nuclear factor of activated T cells 5)
- LAMA4 (laminin subunit alpha 4)
- TXNIP (thioredoxin interacting protein)
- CALM2 (calmodulin 2)
- ASPH (aspartate beta-hydroxylase)
- EREG (epiregulin)
- HSP90AB1 (heat shock protein 90 alpha family class B member 1)
- ARL6IP1 (ARL6 interacting reticulophagy regulator 1)
- MED13 (mediator complex subunit 13)
- SPTBN1 (spectrin beta, non-erythrocytic 1)
- USP53 (ubiquitin specific peptidase 53)
- SOX9 (SRY-box transcription factor 9)
- ONECUT3 (one cut homeobox 3)
- PPP3CA (protein phosphatase 3 catalytic subunit alpha)
- MACF1 (microtubule actin crosslinking factor 1)
- EXT1 (exostosin glycosyltransferase 1)
- LOC102724023 (glutamine amidotransferase class 1 domain containing 3B)
- H1-4 (H1.4 linker histone, cluster member)
- TBC1D8 (TBC1 domain family member 8)
- MBNL1 (muscleblind like splicing regulator 1)
- TNFRSF21 (TNF receptor superfamily member 21)
- CYP3A5 (cytochrome P450 family 3 subfamily A member 5)
- CEACAM5 (CEA cell adhesion molecule 5)
- ERRFI1 (ERBB receptor feedback inhibitor 1)
- ITPRID2 (ITPR interacting domain containing 2)
- ACTG1 (actin gamma 1)
- H1-0 (H1.0 linker histone)
- BNIP3 (BCL2 interacting protein 3)
- GAREM1 (GRB2 associated regulator of MAPK1 subtype 1)
- LURAP1L (leucine rich adaptor protein 1 like)
- VCL (vinculin)
- NAB1 (NGFI-A binding protein 1)
- EPS8 (EGFR pathway substrate 8, signaling adaptor)
- NAP1L1 (nucleosome assembly protein 1 like 1)
- MT2A (metallothionein 2A)
- RPS7 (ribosomal protein S7)
- CALM1 (calmodulin 1)
- PDLIM5 (PDZ and LIM domain 5)
- KLF6 (KLF transcription factor 6)
- DCBLD2 (discoidin, CUB and LCCL domain containing 2)
- ATP2B1 (ATPase plasma membrane Ca2+ transporting 1)
- EFNB2 (ephrin B2)
- CENPF (centromere protein F)
- PRG2 (proteoglycan 2, pro eosinophil major basic protein)
- IER3 (immediate early response 3)
- TM4SF1 (transmembrane 4 L six family member 1)
- RPL26 (ribosomal protein L26)
- SQSTM1 (sequestosome 1)
- RPS3 (ribosomal protein S3)
- RPL21 (ribosomal protein L21)
- ENO1 (enolase 1)
- LIPH (lipase H)
- POF1B (POF1B actin binding protein)
- PTPRB (protein tyrosine phosphatase receptor type B)
- BZW1 (basic leucine zipper and W2 domains 1)
- TMEM45B (transmembrane protein 45B)
- CSNK1A1 (casein kinase 1 alpha 1)
- PITPNC1 (phosphatidylinositol transfer protein cytoplasmic 1)
- DUSP16 (dual specificity phosphatase 16)
- GOLGB1 (golgin B1)
- ST13 (ST13 Hsp70 interacting protein)
- DDX5 (DEAD-box helicase 5)
- CD2AP (CD2 associated protein)
- LAMC2 (laminin subunit gamma 2)
- H1-2 (H1.2 linker histone, cluster member)
- TUBB4B (tubulin beta 4B class IVb)
- MARCHF3 (membrane associated ring-CH-type finger 3)
- CSTB (cystatin B)
- TOP2A (DNA topoisomerase II alpha)
- LDHA (lactate dehydrogenase A)
- IGFL2 (IGF like family member 2)
- ZNF503 (zinc finger protein 503)
- PDZD8 (PDZ domain containing 8)
- DSG2 (desmoglein 2)
- EMP1 (epithelial membrane protein 1)
- SMC4 (structural maintenance of chromosomes 4)
- YWHAE (tyrosine 3-monooxygenase/tryptophan 5-monooxygenase activation protein epsilon)
- HNRNPA2B1 (heterogeneous nuclear ribonucleoprotein A2/B1)
- TGFBR3 (transforming growth factor beta receptor 3)
- AKAP12 (A-kinase anchoring protein 12)
- CD44 (CD44 molecule (IN blood group))
- ANKRD12 (ankyrin repeat domain 12)
- CAB39 (calcium binding protein 39)

Decreased expression (100):
MUC6, TMSB10, NPSR1, MUC5AC, PTMA, GPHN, HSPA5, FTH1, AGAP1, PABPC1, TNS4, GMDS, FLNB, PIGR, SLC7A11, GRIN2B, ANXA2, EEF2, MUC5B, BCAT1, RPL35A, NALF1, PPARG, RPLP1, MGAT5,
CALB1, MSI2, ITPR2, GREB1L, ITGB4, ACTN4, SCD, CD46, TFF3, P4HA1, PKM, ESYT2, TBL1XR1, PTEN, SAMD5, KRT8, MED13L, ANKRD11, MDM2, LRBA, ZFAND3, SLC35A3, TAF15, EEPD1, KDM7A,
IARS1, BCKDHB, AHNAK, MON2, KDM4C, GARS1, MECOM, GRB10, RBPJ, NRXN3, PARD3, PHLDA1, RPS19, POTEF, COG5, TNFRSF10B, RREB1, S100A6, PTK2, FHIT, HMGA1, RNF43, ITGA6, CCNY, MUC17,
SBF2, LOC112694756, MBNL2, PTPN12, RNF217, LPP, ABHD2, USP3, AGR2, MAML2, BIRC6, EPHB2, LSAMP, APBB2, CALR, FAF1, GNAQ, CASK, GFPT1, FNDC3B, SREBF2, CCSER1, INSIG1, FOXO1, ARID1B

Gene set: Azithromycin (hydrate)_LS 180
Azithromycin (hydrate) perturbation in LS 180 cell line (Tahoe Therapeutics)
